# valproic acid-5206

Organism: Homo sapiens
Source: Harmonizome dataset CMAP Signatures of Differentially Expressed Genes for Small Molecules
Set type: small molecule perturbation
Association: gene-small molecule associations by differential expression of gene following small molecule perturbation
Measurement: gene expression by microarray

Increased expression (98):
- ABCG1 (ATP binding cassette subfamily G member 1)
- ADAM22 (ADAM metallopeptidase domain 22)
- ADAP2 (ArfGAP with dual PH domains 2)
- APC (APC regulator of Wnt signaling pathway)
- ARHGEF1 (Rho guanine nucleotide exchange factor 1)
- ARMCX2 (armadillo repeat containing X-linked 2)
- ASAP3 (ArfGAP with SH3 domain, ankyrin repeat and PH domain 3)
- ASPH (aspartate beta-hydroxylase)
- ATOSB (atos homolog B)
- BEX4 (brain expressed X-linked 4)
- BLTP1 (bridge-like lipid transfer protein family member 1)
- BMP7 (bone morphogenetic protein 7)
- BTN2A2 (butyrophilin subfamily 2 member A2)
- CCDC28B (coiled-coil domain containing 28B)
- CCNG2 (cyclin G2)
- CCPG1 (cell cycle progression 1)
- CLGN (calmegin)
- CNOT2 (CCR4-NOT transcription complex subunit 2)
- CSRP2 (cysteine and glycine rich protein 2)
- DBN1 (drebrin 1)
- DIXDC1 (DIX domain containing 1)
- DSE (dermatan sulfate epimerase)
- EFNA3 (ephrin A3)
- EFNB3 (ephrin B3)
- EHD2 (EH domain containing 2)
- EIF5A2 (eukaryotic translation initiation factor 5A2)
- ELOVL4 (ELOVL fatty acid elongase 4)
- ENO2 (enolase 2)
- EPHB2 (EPH receptor B2)
- FKBP1B (FKBP prolyl isomerase 1B)
- FYN (FYN proto-oncogene, Src family tyrosine kinase)
- GK3 (glycerol kinase 3)
- GLRX (glutaredoxin)
- GMPR (guanosine monophosphate reductase)
- GPR137 (G protein-coupled receptor 137)
- GRB10 (growth factor receptor bound protein 10)
- GRK5 (G protein-coupled receptor kinase 5)
- GYG2 (glycogenin 2)
- HAP1 (huntingtin associated protein 1)
- HLA-J (major histocompatibility complex, class I, J (pseudogene))
- HMGN5 (high mobility group nucleosome binding domain 5)
- KCNH2 (potassium voltage-gated channel subfamily H member 2)
- KCNN2 (potassium calcium-activated channel subfamily N member 2)
- KCNS3 (potassium voltage-gated channel modifier subfamily S member 3)
- KLHL23 (kelch like family member 23)
- LAMP1 (lysosome associated membrane protein 1)
- LAT2 (linker for activation of T cells family member 2)
- LHX2 (LIM homeobox 2)
- LMO4 (LIM domain only 4)
- LRRC14 (leucine rich repeat containing 14)
- MARK4 (microtubule affinity regulating kinase 4)
- MIOS (meiosis regulator for oocyte development)
- MPP2 (MAGUK p55 scaffold protein 2)
- MTCP1 (mature T cell proliferation 1)
- MTSS1 (MTSS I-BAR domain containing 1)
- NME5 (NME/NM23 family member 5)
- NMNAT2 (nicotinamide nucleotide adenylyltransferase 2)
- OTULINL (OTU deubiquitinase with linear linkage specificity like)
- PDE9A (phosphodiesterase 9A)
- PDP1 (pyruvate dehydrogenase phosphatase catalytic subunit 1)
- PDXK (pyridoxal kinase)
- PGAP1 (post-GPI attachment to proteins inositol deacylase 1)
- PROS1 (protein S)
- PTCH1 (patched 1)
- RAB29 (RAB29, member RAS oncogene family)
- RAB2A (RAB2A, member RAS oncogene family)
- RAB3A (RAB3A, member RAS oncogene family)
- RAD51B (RAD51 paralog B)
- RALGDS (ral guanine nucleotide dissociation stimulator)
- RALGPS1 (Ral GEF with PH domain and SH3 binding motif 1)
- RB1CC1 (RB1 inducible coiled-coil 1)
- REEP2 (receptor accessory protein 2)
- RHBG (Rh family B glycoprotein)
- RLN1 (relaxin 1)
- SCN1B (sodium voltage-gated channel beta subunit 1)
- SDC3 (syndecan 3)
- SERPINB9 (serpin family B member 9)
- SERPINE2 (serpin family E member 2)
- SFI1 (SFI1 centrin binding protein)
- SFXN3 (sideroflexin 3)
- SRPX (sushi repeat containing protein X-linked)
- ST3GAL5 (ST3 beta-galactoside alpha-2,3-sialyltransferase 5)
- SYNGR3 (synaptogyrin 3)
- TBC1D19 (TBC1 domain family member 19)
- TESC (tescalcin)
- TMEFF1 (transmembrane protein with EGF like and two follistatin like domains 1)
- TMT1A (thiol methyltransferase 1A)
- TNIK (TRAF2 and NCK interacting kinase)
- TTC33 (tetratricopeptide repeat domain 33)
- TTC9 (tetratricopeptide repeat domain 9)
- ULBP2 (UL16 binding protein 2)
- ULK2 (unc-51 like autophagy activating kinase 2)
- VLDLR (very low density lipoprotein receptor)
- WDR19 (WD repeat domain 19)
- WIPI1 (WD repeat domain, phosphoinositide interacting 1)
- ZCCHC24 (zinc finger CCHC-type containing 24)
- ZNF204P (zinc finger protein 204, pseudogene)
- ZNF235 (zinc finger protein 235)

Decreased expression (99):
- ZNF816 (zinc finger protein 816)
- INCENP (inner centromere protein)
- TEP1 (telomerase associated protein 1)
- RNF43 (ring finger protein 43)
- CIAO3 (cytosolic iron-sulfur assembly component 3)
- CD82 (CD82 molecule)
- ATP8B2 (ATPase phospholipid transporting 8B2)
- ARHGDIB (Rho GDP dissociation inhibitor beta)
- WWC3 (WWC family member 3)
- GTF2A1 (general transcription factor IIA subunit 1)
- MYO1F (myosin IF)
- GNG4 (G protein subunit gamma 4)
- GRTP1 (growth hormone regulated TBC protein 1)
- ZNF76 (zinc finger protein 76)
- NPFFR1 (neuropeptide FF receptor 1)
- C14orf93 (chromosome 14 open reading frame 93)
- THRAP3 (thyroid hormone receptor associated protein 3)
- TMPRSS3 (transmembrane serine protease 3)
- TRMT2A (tRNA methyltransferase 2A)
- FAAP24 (FA core complex associated protein 24)
- DYRK3 (dual specificity tyrosine phosphorylation regulated kinase 3)
- C10orf95 (chromosome 10 open reading frame 95)
- PODXL2 (podocalyxin like 2)
- TMEM212 (transmembrane protein 212)
- QSER1 (glutamine and serine rich 1)
- PIK3R2 (phosphoinositide-3-kinase regulatory subunit 2)
- USP5 (ubiquitin specific peptidase 5)
- HEMK2 (HemK methyltransferase 2, ETF1 glutamine and histone H4 lysine)
- KCNMB3 (potassium calcium-activated channel subfamily M regulatory beta subunit 3)
- PRRG4 (proline rich and Gla domain 4)
- ADTRP (androgen dependent TFPI regulating protein)
- KIFC1 (kinesin family member C1)
- EEF2KMT (eukaryotic elongation factor 2 lysine methyltransferase)
- AP5S1 (adaptor related protein complex 5 subunit sigma 1)
- KDM8 (lysine demethylase 8 (putative))
- RASSF8 (Ras association domain family member 8)
- SMR3A (submaxillary gland androgen regulated protein 3A)
- TAF13 (TATA-box binding protein associated factor 13)
- SELENOP (selenoprotein P)
- HTR1E (5-hydroxytryptamine receptor 1E)
- PAFAH1B2 (platelet activating factor acetylhydrolase 1b catalytic subunit 2)
- MAP3K1 (mitogen-activated protein kinase kinase kinase 1)
- CGA (glycoprotein hormones, alpha polypeptide)
- MMP3 (matrix metallopeptidase 3)
- ARPIN (actin related protein 2/3 complex inhibitor)
- POLH (DNA polymerase eta)
- ERN2 (endoplasmic reticulum to nucleus signaling 2)
- SARS2 (seryl-tRNA synthetase 2, mitochondrial)
- FBXO31 (F-box protein 31)
- ESRP2 (epithelial splicing regulatory protein 2)
- LOC100286895 (cell division cycle 27 homolog pseudogene)
- PDE6B (phosphodiesterase 6B)
- SLC4A8 (solute carrier family 4 member 8)
- LHPP (phospholysine phosphohistidine inorganic pyrophosphate phosphatase)
- IFIT1 (interferon induced protein with tetratricopeptide repeats 1)
- LIME1 (Lck interacting transmembrane adaptor 1)
- MTHFD2L (methylenetetrahydrofolate dehydrogenase (NADP+ dependent) 2 like)
- C1orf105 (chromosome 1 open reading frame 105)
- HNRNPUL2 (heterogeneous nuclear ribonucleoprotein U like 2)
- H2AC13 (H2A clustered histone 13)
- TAB1 (TGF-beta activated kinase 1 (MAP3K7) binding protein 1)
- MDM4 (MDM4 regulator of p53)
- EHMT1 (euchromatic histone lysine methyltransferase 1)
- ALS2CL (ALS2 C-terminal like)
- WDR76 (WD repeat domain 76)
- CRISPLD2 (cysteine rich secretory protein LCCL domain containing 2)
- TEAD1 (TEA domain transcription factor 1)
- KANSL1L (KAT8 regulatory NSL complex subunit 1 like)
- VGF (VGF nerve growth factor inducible)
- SIGLEC15 (sialic acid binding Ig like lectin 15)
- ZBTB44 (zinc finger and BTB domain containing 44)
- FKBP10 (FKBP prolyl isomerase 10)
- LY6D (lymphocyte antigen 6 family member D)
- ZNHIT2 (zinc finger HIT-type containing 2)
- STK16 (serine/threonine kinase 16)
- CPPED1 (calcineurin like phosphoesterase domain containing 1)
- ZNF669 (zinc finger protein 669)
- H2BC11 (H2B clustered histone 11)
- RFTN1 (raftlin, lipid raft linker 1)
- PLEKHS1 (pleckstrin homology domain containing S1)
- EPB41L5 (erythrocyte membrane protein band 4.1 like 5)
- CISH (cytokine inducible SH2 containing protein)
- H2AC16 (H2A clustered histone 16)
- NIPAL2 (NIPA like domain containing 2)
- STARD13 (StAR related lipid transfer domain containing 13)
- OPA3 (outer mitochondrial membrane lipid metabolism regulator OPA3)
- TMEM268 (transmembrane protein 268)
- ZNF428 (zinc finger protein 428)
- FAAH (fatty acid amide hydrolase)
- PRODH (proline dehydrogenase 1)
- EXD3 (exonuclease 3'-5' domain containing 3)
- MED18 (mediator complex subunit 18)
- PLCXD1 (phosphatidylinositol specific phospholipase C X domain containing 1)
- LRRC37A3 (leucine rich repeat containing 37 member A3)
- NOCT (nocturnin)
- RCBTB2 (RCC1 and BTB domain containing protein 2)
- ANKZF1 (ankyrin repeat and zinc finger peptidyl tRNA hydrolase 1)
- CAMK4 (calcium/calmodulin dependent protein kinase IV)
- TTC17 (tetratricopeptide repeat domain 17)
